# CPC012 PC3 24H-BRD-K61717269-10.0

Organism: Homo sapiens
Source: Enrichr library LINCS L1000 Chem Pert
Set type: genes differentially expressed after treatment with a drug or compound
Resource: https://clue.io/

Up-regulated or higher (205):
ASMTL, GTF3C5, ULK2, HLA-DRA, RAP1GAP, ATP11A, ZC3H7B, COPZ2, HNRNPAB, ATP2B1, TMEM156, CCDC144A, CYP2W1, DCAF10, ARHGEF15, MAGI2, CA5BP1, TNK2, TAFAZZIN, TLCD3A, MPC2, IGKC, CEP68, DNAI7, KIF5C,
GTF2H3, CBLL1, SPAG7, ASRGL1, HSD17B11, HLF, ERLIN1, OAT, PTGDR, FOXC2, ATP5F1D, AP1S1, ALDH1L1, ABI3BP, CFH, POLR3G, CLN5, NPAS2, VAV3, LAP3, DPT, ADCYAP1, LONP2, ENSA, ADAM11,
PKLR, CAPN10, UBE2C, JPT2, GSTA3, CASQ1, RBM15B, CYP2R1, INTS3, MTERF3, ITGB3BP, CEP72, FERMT2, CDC14B, ABI2, PTK2B, CACNG4, AASS, ADD1, DCAF11, RHOV, PLS1, ADAM18, TRAPPC3, CNOT6,
CACNG5, HOXA11, TCP11L1, ITPR1, GRID2, DARS1, CCR9, GRK6, RAD51C, HIC2, WASHC3, ITCH, PKP3, KLHL21, MTERF4, PSMD9, CLU, COX7C, FLJ42627, MIA2, BIRC2, AGK, VWA7, POM121L9P, NPHP4,
TMCC1, CD163, CTRB2, CCL25, ACTG1, ISYNA1, CDC25B, AHNAK, GRM5, APMAP, APC2, ARHGAP19, CDHR1, APEH, PLCE1, DMWD, ITSN1, FOSL2, EAF2, ARIH2, ZWINT, KCNJ1, ADGRE5, ETV2, DNAH3,
NKAPD1, DYNC1LI2, EIF2B3, KIF2C, PROM1, ANKMY1, GRN, NOX4, OPRPN, HEY1, ANXA11, ERG, PPIL2, ATXN2L, ESD, BAP1, CCDC106, CDKN2A, CDC14A, DNAJC6, CCDC59, AK2, FBXL12, ABCA4, ENPP1,
PAX4, TMEM97, CEP76, MSX1, DCTD, CORO1A, CLEC16A, OLFML2B, SLC35F2, FRYL, FOXRED2, AKR1B1, ANP32A, DST, CDKN2D, APOE, CALM3, CALU, CEBPD, NOSIP, SORBS3, ASIC2, SNCA, CCL17, EPOR,
CLEC4A, C11orf71, MPIG6B, IVNS1ABP, LEPR, CD300A, DKK3, TRIM13, TMEM230, ARHGEF3, CNKSR1, ABHD2, CERS4, CPD, ACSF2, GNAT1, UBQLN2, NR4A1, GTF2F1, PRCP, TMPRSS3, NRP2, ADH5, EZH1, AKT1,
DPM2, NFATC3, DNAI2, CDC42EP1, TBXA2R

Down-regulated or lower (102):
- GZMH (granzyme H)
- CR2 (complement C3d receptor 2)
- DGKA (diacylglycerol kinase alpha)
- IKBKB (inhibitor of nuclear factor kappa B kinase subunit beta)
- EFNA4 (ephrin A4)
- OXCT1 (3-oxoacid CoA-transferase 1)
- RRS1 (regulator of ribosome synthesis 1)
- NRAS (NRAS proto-oncogene, GTPase)
- AKR7A3 (aldo-keto reductase family 7 member A3)
- KNOP1 (lysine rich nucleolar protein 1)
- EML3 (EMAP like 3)
- GRAMD4 (GRAM domain containing 4)
- CABIN1 (calcineurin binding protein 1)
- DEGS1 (delta 4-desaturase, sphingolipid 1)
- KCNK15 (potassium two pore domain channel subfamily K member 15)
- BTN3A1 (butyrophilin subfamily 3 member A1)
- GMIP (GEM interacting protein)
- GFI1B (growth factor independent 1B transcriptional repressor)
- ANAPC5 (anaphase promoting complex subunit 5)
- CRISP3 (cysteine rich secretory protein 3)
- TNFRSF4 (TNF receptor superfamily member 4)
- TFDP1 (transcription factor Dp-1)
- ATP5F1C (ATP synthase F1 subunit gamma)
- WASF3 (WASP family member 3)
- CYP2A7P1 (cytochrome P450 family 2 subfamily A member 7 pseudogene 1)
- BMP1 (bone morphogenetic protein 1)
- C2CD2 (C2 calcium dependent domain containing 2)
- ATP7A (ATPase copper transporting alpha)
- PRKACA (protein kinase cAMP-activated catalytic subunit alpha)
- CANT1 (calcium activated nucleotidase 1)
- KYAT3 (kynurenine aminotransferase 3)
- DAXX (death domain associated protein)
- NCK2 (NCK adaptor protein 2)
- ALX3 (ALX homeobox 3)
- ATP6V0A4 (ATPase H+ transporting V0 subunit a4)
- GBP1 (guanylate binding protein 1)
- STAT5B (signal transducer and activator of transcription 5B)
- ELF4 (E74 like ETS transcription factor 4)
- LSR (lipolysis stimulated lipoprotein receptor)
- MRPL19 (mitochondrial ribosomal protein L19)
- DPY19L2P2 (DPY19L2 pseudogene 2)
- PGRMC1 (progesterone receptor membrane component 1)
- ARHGEF40 (Rho guanine nucleotide exchange factor 40)
- FLNB (filamin B)
- FOXA2 (forkhead box A2)
- LIMK2 (LIM domain kinase 2)
- CYP2D6 (cytochrome P450 family 2 subfamily D member 6 (gene/pseudogene))
- CD7 (CD7 molecule)
- SEC61A2 (SEC61 translocon subunit alpha 2)
- POU2F2 (POU class 2 homeobox 2)
- NPC1 (NPC intracellular cholesterol transporter 1)
- AURKA (aurora kinase A)
- NUP133 (nucleoporin 133)
- CTAG2 (cancer/testis antigen 2)
- SNTB2 (syntrophin beta 2)
- DPP6 (dipeptidyl peptidase like 6)
- CD86 (CD86 molecule)
- LYRM1 (LYR motif containing 1)
- GPATCH3 (G-patch domain containing 3)
- CRK (CRK proto-oncogene, adaptor protein)
- HSPA9 (heat shock protein family A (Hsp70) member 9)
- EIF4G1 (eukaryotic translation initiation factor 4 gamma 1)
- LPGAT1 (lysophosphatidylglycerol acyltransferase 1)
- ARNT (aryl hydrocarbon receptor nuclear translocator)
- GP1BA (glycoprotein Ib platelet subunit alpha)
- ASB1 (ankyrin repeat and SOCS box containing 1)
- CCNP (cyclin P)
- ANXA5 (annexin A5)
- DNPH1 (2'-deoxynucleoside 5'-phosphate N-hydrolase 1)
- DICER1 (dicer 1, ribonuclease III)
- CLIC4 (CLIC family member 4)
- TARBP1 (tRNA guanosine 2 -O-methyltransferase TARBP1)
- RPN1 (ribophorin I)
- TIMM17B (translocase of inner mitochondrial membrane 17B)
- HIF1A (hypoxia inducible factor 1 subunit alpha)
- CDC42 (cell division cycle 42)
- ANKRD12 (ankyrin repeat domain 12)
- ABHD2 (abhydrolase domain containing 2, acylglycerol lipase)
- TMEM242 (transmembrane protein 242)
- CENPA (centromere protein A)
- ZNF91 (zinc finger protein 91)
- GAD1 (glutamate decarboxylase 1)
- PAFAH1B3 (platelet activating factor acetylhydrolase 1b catalytic subunit 3)
- CD84 (CD84 molecule)
- FHL1 (four and a half LIM domains 1)
- CELA2B (chymotrypsin like elastase 2B)
- EPHA4 (EPH receptor A4)
- PAICS (phosphoribosylaminoimidazole carboxylase and phosphoribosylaminoimidazolesuccinocarboxamide synthase)
- CENPC (centromere protein C)
- HDGFL3 (HDGF like 3)
- GART (phosphoribosylglycinamide formyltransferase, phosphoribosylglycinamide synthetase, phosphoribosylaminoimidazole synthetase)
- FAM120A (family with sequence similarity 120 member A)
- NIPSNAP1 (nipsnap homolog 1)
- ASAP3 (ArfGAP with SH3 domain, ankyrin repeat and PH domain 3)
- RPL39L (ribosomal protein L39 like)
- CD47 (CD47 molecule)
- ZNF862 (zinc finger protein 862)
- CDS1 (CDP-diacylglycerol synthase 1)
- ADAM5 (ADAM metallopeptidase domain 5 (pseudogene))
- GTF2H4 (general transcription factor IIH subunit 4)
- KEAP1 (kelch like ECH associated protein 1)
- CAPN2 (calpain 2)
